Organism: Homo sapiens
Source: KEA3, kinase perturbations GEO library
Content: genes that change after a single kinase is perturbed (GEO study)

Genes (347):
ACSL4 ADA2 ADORA2B ADRB1 ADTRP AGPAT3 AGR2 AHCYL2 AIDA AKAP12 ALDH1B1 AMY2B ANGPTL4 ANKRD10 ANO1 ANXA6 AP1AR AP1S1 APOBEC3F APOC2 ARFIP1 ARHGAP12 ARHGAP25 ARK2N ASAP1
B3GNT2 B4GALT6 BCAT1 BFSP1 BMPR2 BRAF BTN3A3 C1QTNF1 CA10 CALML4 CAPN11 CAPRIN2 CARF CBFB CCDC68 CCDC88C CCL20 CCL27 CCNG2 CCNK CCNL2 CCP110 CDK17 CDK5R1 CETN3
CHM CHST15 CLIP2 CLK4 COL8A1 CREBZF CRIP1 CRIP2 CTSB CX3CL1 CYP27B1 DCAF17 DCBLD2 DCHS2 DCUN1D4 DENND2B DHX9 DOCK4 DOK3 DUSP1 DUSP4 DUSP6 DUSP7 DYRK3 DZIP1
EIF2S3 EML4 EMP3 ENC1 EPCAM EPHA2 ERO1A ETS1 ETV5 EXOC5 EYA4 F2RL1 FAAP24 FAP FBXO38 FBXW11 FCHSD2 FGFR3 FGGY FHL1 FKBP1B FNBP4 FOS FRS2 G0S2
G3BP2 GABPA GLS GLUD1 GLUD2 GLUL GNA13 GNE GOLGA8A GOLGA8B GOLGA8H GPD2 GPRC5C GRK5 GSTM4 GTF2H2B GTF2I HCLS1 HCRT HIPK3 HIRA HMGA2 HMGB3P1 HOXA5 HPCAL1
HRH2 HS3ST2 HSD17B11 ICAM4 IER3 IL11RA IL1B IL2RB INPP4B IRF2 ITGA2 ITGB2 ITGB6 ITIH2 JAG1 KANSL3 KCNK15 KCTD14 KHDRBS3 LAMA3 LAMB3 LMAN1 LOC100133583 LRP12 LRP5
LUC7L3 LY96 MAN1A1 MAP2K6 MAT2A MATCAP2 MED17 MET MFSD6 MICAL2 MLNR MMP1 MMP10 MMP14 MMP2 MMP3 MORF4 MRAS MT1F MT1H MT1X MTMR11 MTNAP1 MXD1 MYBL1
MYC MYO1D NAB1 NACA2 NAPG NDST4 NEAT1 NEK3 NELL1 NET1 NEUROG2 NFE2L3 NFYA NLK NOCT NPL NPVF NRCAM NSUN7 NT5E NTM OGT OSMR PAK1 PAMR1
PAN2 PANK4 PCDHA1 PCDHGA3 PCOLCE2 PDCD1LG2 PDP1 PIK3CA PIP5K1A PLA2G7 PLAT PLAU PLAUR PLEKHO1 PLPP2 PMP22 PNISR POLI POLM POSTN PPP1R3D PPP4R3A PRB3 PRKAA1 PRRG1
PSORS1C1 PTHLH PTPRE PXN PYGB RAB11FIP2 RAB6A RAB8B RAC2 RASA2 RCC1 RFX1 RFX7 RGCC RHBDL1 RIT2 RNF125 RPS6KA6 RRN3P2 RSBN1 RSRP1 RTEL1 S100A3 SAA2 SACS
SCD SCG5 SCML1 SCNN1D SCRT1 SCYL2 SERPINE2 SERPINH1 SGCB SH2B3 SH3TC2 SLC22A4 SLC23A2 SLC2A14 SLC43A3 SLC8A2 SLC9D1 SMG1 SMURF1 SMURF2 SOD2 SOWAHC SP1 SPRING1 SPRR2B
SPRR2C SPRY1 SPRY2 SS18L1 SSR3 SSTR1 STAT2 STRN STX16 STX1A STXBP1 SUPT3H TAF13 TAF1A TANC2 TFPI2 TGFBR1 TGFBR2 TGIF2 TGM2 THBS1 THBS2 THRAP3 THSD4 TIE1
TIMP1 TM9SF4 TMEFF1 TMEM120B TMEM204 TMEM8B TMOD3 TNFRSF10B TNNI2 TPST1 TRABD TREM2 TRIB2 TRIM23 TRMT2B TSPAN1 TTC33 UBE2W UBFD1 UCP1 VAMP5 VEGFA VEGFC VIM WNT5A
WNT7A WSB1 WWTR1 XDH YAP1 YOD1 ZBED4 ZBTB44 ZDHHC11 ZFP36L2 ZFR ZFTA ZFY ZKSCAN8 ZNF107 ZNF273 ZNF451 ZNF480 ZNF589 ZNF711 ZNF767P ZNF780A

Set: EPHA4 DRUGACTIVATION HUMAN GSE26523 SAMPLE 1991
